CPC001 PC3 6H-ici-162,846-10.0
Homo sapiens, Enrichr library LINCS L1000 Chem Pert

Set type: genes differentially expressed after treatment with a drug or compound
Resource: https://clue.io/

Up-regulated or higher (21):
CCDC30, DAPK1, DNMT1, HLA-DRA, ID4, IL27RA, IMPG1, IPPK, KDM4A, MEAK7, MOG, NUDT7, P2RY13, PLA2G2E, PLEKHH3, PTMA, SFRP1, SIGLEC8, SPICE1, TJAP1, TNFRSF9

Down-regulated or lower (13):
ARF1, CEP83, CLTB, EHD1, EVL, GH1, GPATCH8, GRB10, GREM2, OXA1L, P4HA2, PPP2R3C, REX1BD
